# Irf4 KO mouse GSE40726 sample 1527

Organism: Mus musculus
Source: Enrichr library Gene Perturbations from GEO
Set type: genes differentially expressed after knockdown, knockout, mutation or overexpression of the named gene
Resource: http://www.ncbi.nlm.nih.gov/geo/

Up-regulated or higher (319):
Chst11, Pltp, Glipr1, Ms4a6d, Cyp1a1, Gpm6b, Trim16, Il1a, Bst1, Srgap1, Dppa1, Nostrin, Aldh1a3, Igf2r, Pdgfc, Ccdc38, Ccl6, Akr1b8, Fam163a, Spry2, Mst1r, Nckap5, Fam3c, Rassf8, Ct55,
Tubb6, Drc3, Prl3d2, Ifi203, Il1r1, Rai14, Il3, Clec2i, Trim66, Zfp36l1, Cd27, Cask, Akr1b10, Tmem125, Col4a5, Stxbp6, Xcl1, Tmem158, Alcam, Tmem229b, Asb4, Gvin3, Nat8l, Fmnl2, Dusp14,
Myo3b, Magea3, Cd109, Gbp3, Ppp3ca, Or6b3, Cxcr3, Mageb4, Serpine2, Tbc1d30, Prss56, Kctd12, Rgs10, Xaf1, Inpp4b, Serpind1, Kcnj8, a, Sdc1, 2810403D21Rik, Oasl2, Wnt3, Pten, Rnft2, D630039A03Rik,
Apol7c, Bbc3, Gm5168, Tlr6, Depdc7, Tm6sf1, Nr4a2, Ipcef1, Fam110c, Gap43, Gimap4, Cd200r1, Csf1, Nt5e, Rgs8, Spp1, Sidt1, Amotl1, D16Ertd472e, Afp, Prok1, Nppc, Trim5, Sh3bgrl2, Ugt2b34,
Trim12c, Zfp608, Irag2, Olfm1, Lrp11, Garin3, Actc1dt, Pros1, Parl, Cd200r3, Tnmd, Epsti1, Rbp4, Cdkn2b, Rhoj, Fam24b, Hsd11b1, Trim12a, Peli1, Drc1, Zfp53, Evpl, Prss2, Ces2c, Bdh2,
Slc9b2, Bmp7, Cd160, Btg3, Oas1f, Prf1, Atp1a2, Trav5-4, Gbp7, Map2, Stfa3, Olr1, Pla1a, Poglut3, Hp, Ppic, E330013P08Rik, Ammecr1, Pgpep1l, Samd9l, Egr4, Ngf, Wls, Il5, Cst7,
Dhh, Lrrn1, 5830410O09RIK, Wnt8a, Pirb, A930003A15Rik, Arhgef3, Parp12, Fam47e, F8, Dapk2, Cxcr6, Rbm18, Dtx4, E430014L09Rik, Clec10a, Zfp750, Cbfa2t3, Ank, Clec1b, Grtp1, Fgf20, Vpreb1a, Tox, Tnfsf4,
Nalf1, Gimap5, Trib2, Mmp13, Pdcd1lg2, 2900006A17Rik, Penk, Tspan9, Epcam, Wfdc17, Ak1, Nrp1, Gpr34, Wfdc18, Isg20, Mcoln2, Hic1, Pdk4, Hbegf, Rab19, Ifi209, Egfr, Fabp1, Megf10, Tfr2,
Serpinb9, Nupr1, Vwce, Cfap96, Tnfsf10, Ano1, Aldob, Papss2, Calhm6, Apobec2, Ifi211, Cadps2, Gstt3, Nts, Grid1, Padi4, Areg, A030011A13Rik, Lyz1, Lpar1, Rtp4, Fgd4, Cnksr3, P2ry6, 1700025L06Rik,
Prdm8, Cdh1, Ccl9, Ifi204, Slc25a37, Sesn1, Hsh2d, Nqo2, Akr1b7, Ptpre, Il4, Gja1, Ccl1, Gstt4, Exoc2, Scml4, Sytl2, Gata3, Crtam, Gvin1, Col5a2, Foxb1, Bcl2, Rasgrp3, Fst,
Fam20a, Slc9a2, Ccn2, St3gal6, Tnfrsf9, Asic3, Spin4, Ccl3, Ncmap, A130071D04Rik, Angptl4, Hnf1b, Pcp4, Adamts6, Lag3, Eomes, Il13ra1, A330105O20RIK, Fap, Or5p67, Lpar2, F13a1, E130114A11Rik, Nr1i3, Six1,
Scin, Ulbp1, Tnfrsf13c, Plet1, Plscr2, Enpp1, Man1a, Wnt10b, Lad1, Nod1, Gdpd5, Tnfsf11, Myo1e, Twist1, Spry1, Dgkg, Ifit1, Rnft1, Vasn, Txk, Cd36, Ldaf1, Chl1, Antxr2, Jaml,
Rspo1, Cables1, Clrn3, Dhx58, Tnfsf8, Pxdc1, Popdc1, Grifin, D230038C21, Or8b9, Nkg7, Igsf6, Ociad2, Dusp6, Evi2a, Rasgef1a, Zfp948, Adamts4, Fign

Down-regulated or lower (281):
1600029I14Rik, 1810034E14Rik, 2610028H24Rik, 2610203C22Rik, 4930445E18Rik, 4930507A01Rik, 4933407A17Rik, 6030468B19Rik, 9430027B09Rik, A330106F07Rik, A930005G22Rik, Aadacl4fm1, Abat, Acot12, Acvrl1, Adh4, Ak4, Ak7, Allc, Amhr2, Ankrd13d, Ankrd34b, Anxa2, Anxa2r1, Anxa3,
Aoc1, Aqp7, Arhgap24, Arpp19, Art4, Asb16, Asic1, Atrnl1, B3gnt8, Basp1, BB042571, BC068157, Bmerb1, Bnip3, Bpifc, C230098O21Rik, Ca5b, Calhm2, Capn2, Castor1, Ccdc63, Ccr6, Cd200, Cd24a, Cd59b,
Cd5l, Cd86, Cela1, Cfap45, Cfap90, Chst7, Clec2d, Coa7, Cox7a1, Cpm, Crmp1, Ctla4, Cttnbp2nl, Cxcl10, Cyb5d1, Cyct, Cyp11a1, Ahrr, Cyp2s1, Cys1, Cysltr1, Cysrt1, Defa-rs2, Defb41, Dleu7,
Dnajc6, Dusp3, Dyrk4, Eaf2, Ebi3, Lbp, Epg5, Epn2, Erc1, Erfe, Erg, Espn, Fam131b, Fam217b, Fbxo15, Fcmr, Fcrl1, Fndc3c1, Frmd4b, Gad2, Gcnt1, Gcnt2, Gja3, Gja5, Gm10778,
Gm5458, Gpr132, Gpr15, Gpr55, H1f6, Havcr1, Hecw2, Hemgn, Hemk1, Hey1, Hivep1, Id1, Il10, Il12rb1, Il1r2, Il1rn, Il2, Il21, Il22, Il23r, Il24, Il9, Ildr1, Impg2, Ina,
Irf4, Itga7, Itgb1bp1, Jag2, Kcnab3, Kcnj3, Kcnmb1, Klf8, Klra7, Klrc1, Klrc2, Klrc3, Klrd1, Klre1, Klri2, Krt33a, Kynu, Ldhd, Lefty1, Lgr4, Lmna, Loxl2, Lrrc4, Lrrc75b, Lsp1,
Ltb4r1, Lum, Ly6c1, Maml2, Map3k20, Map3k8, Mapkapk2, Mark1, Matcap2, Mboat2, Mex3a, Mgarp, Mical3, Mtmr7, Mtss1, Mustn1, Myo1f, Ncf1, Nherf4, Niban2, Nkapl, Nlgn2, Obsl1, Olfm2, Ophn1,
Or2y13, Or4c29, Or4k6, Or6c38, Or6d15, Or9g20, Otud7a, Paqr8, Paqr9, Pdpn, Peli2, Plcxd1, Plk5, Pnck, Ppp1r3b, Procr, Prph, Prr5l, Prss39, Ptgir, Rad54b, Rasl11b, Rfpl4, Rgcc, Rimkla,
Rims3, Rnf19b, Rragd, Runx3, Scd1, Scd2, Scn7a, Sdcbp2, Sema6d, Serpinb1a, Serpinb1c, Serpinc1, Sftpc, Sim2, Sipa1l2, Slamf7, Slc15a3, Slc16a3, Slc16a7, Slc34a3, Slc41a2, Slc4a8, Smad3, Smim3, Snrpd1,
Snx30, Sox21, Speer1h, Speer3, Speer4f1, Speer6-ps1, Stard8, Stk32c, Stra8, Stx11, Stx2, Susd3, Tal2, Tcf7l1, Tcta, Teddm3, Tent5c, Tesc, Tgm2, Themis, Timd2, Timm8a2, Tm4sf5, Tmcc3, Tmem176a,
Tmem176b, Tnf, Tnfaip3, Tnfrsf13b, Tnfrsf8, Tnfsf9, Trerf1, Trim36, Trp53i11, Trpc3, Tspan6, Ttbk1, Ubd, Umad1, Usp49, Usp8, Vax2, Vmn1r65, Vsx2, Wdfy2, Wdfy4, Wee2, Ypel2, Zbtb18, Zdhhc18,
Zfp114, Zfp300, Zfp607a, Zfp652, Zfp78, Zfp850

Study: GSE40726
